# CPC017 MCF7 24H-bw-b 70c-10.0

Organism: Homo sapiens
Source: Enrichr library LINCS L1000 Chem Pert
Set type: genes differentially expressed after treatment with a drug or compound
Resource: https://clue.io/

Up-regulated or higher (17):
- ADH5 (alcohol dehydrogenase 5 (class III), chi polypeptide)
- ECEL1 (endothelin converting enzyme like 1)
- GNA15 (G protein subunit alpha 15)
- ARHGAP35 (Rho GTPase activating protein 35)
- GAPDH (glyceraldehyde-3-phosphate dehydrogenase)
- APOE (apolipoprotein E)
- ARHGAP19 (Rho GTPase activating protein 19)
- AKR1A1 (aldo-keto reductase family 1 member A1)
- AKIRIN2-AS1
- CDK10 (cyclin dependent kinase 10)
- GNAS (GNAS complex locus)
- ARHGAP22 (Rho GTPase activating protein 22)
- MVB12B (multivesicular body subunit 12B)
- IGHM (immunoglobulin heavy constant mu)
- CALCRL (calcitonin receptor like receptor)
- ASAH1 (N-acylsphingosine amidohydrolase 1)
- ZNF821 (zinc finger protein 821)

Down-regulated or lower (5):
ADRA1A, APOC4, ASGR2, CCL18, SPPL2B
